Gene set: CC-04-YT10_0.1uM
Species: Homo sapiens
Database: Harmonizome dataset NIBR DRUG-seq U2OS MoA Box Gene Expression Profiles
Description: Dose=0.1uM (Novartis)
Set type: drug perturbation
Association: gene-drug perturbation associations by differential expression of gene following drug perturbation
Measurement: gene expression by RNA-seq

Increased expression (2):
PPDPF, PGP
